# Pralsetinib_NCI-H596

Organism: Homo sapiens
Source: Harmonizome dataset Tahoe Therapeutics Tahoe 100M Perturbation Atlas
Set type: drug perturbation
Association: gene-drug perturbation associations by differential expression of gene following drug perturbation
Measurement: gene expression by RNA-seq

Pralsetinib perturbation in NCI-H596 cell line (Tahoe Therapeutics)

Increased expression (100):
PDE4D, COL6A3, STC1, TEAD1, MKLN1, SMYD3, EXT1, CALD1, FMN1, HSP90AB1, NALF1, DIAPH2, INHBA, FMNL2, TRIO, EEF2, IGF2BP2, VIM, SQSTM1, MAGI2, ASPH, MYH9, HIVEP2, PRRC2C, PPP3CA,
HERC4, MARCHF4, SLC2A13, NCOR1, SRPK2, JARID2, NAP1L1, GPC6, RPL35A, CEMIP2, BBX, PM20D1, CTNNA1, RPL11, HNRNPH1, FN1, RPS16, DSCAM, CSNK1A1, FAT1, MGAT5, CTNND1, MYO1E, DCAF7, RPL38,
DDX1, SERPINB9, TPR, VCL, MYCBP2, HELZ, HNRNPA2B1, ZFHX3, DST, MACF1, VMP1, GPHN, NF1, FNDC3B, ZNF292, LPP, SETD5, ROBO2, BRIP1, SBF2, ZCCHC7, PPFIBP1, NFAT5, LINGO2, KDM3A,
ERBIN, LOC112694756, RERE, NIPBL, CALR, SLC12A2, ENO1, KTN1, AKAP9, UBE2H, PDS5B, HNRNPU, AHNAK, LMNA, PTMA, GOLGA4, RPL13A, RICTOR, UBR5, ITGB1, ANKRD11, ETNK1, ZFAND3, GOLGB1, PLOD2

Decreased expression (100):
- GAPDH (glyceraldehyde-3-phosphate dehydrogenase)
- LAMA4 (laminin subunit alpha 4)
- EIF1 (eukaryotic translation initiation factor 1)
- ERO1A (endoplasmic reticulum oxidoreductase 1 alpha)
- TPT1 (tumor protein, translationally-controlled 1)
- EFNA5 (ephrin A5)
- NDRG1 (N-myc downstream regulated 1)
- SLTM (SAFB like transcription modulator)
- RPL15 (ribosomal protein L15)
- CD55 (CD55 molecule (Cromer blood group))
- ALCAM (activated leukocyte cell adhesion molecule)
- RPS13 (ribosomal protein S13)
- EGR1 (early growth response 1)
- NAMPT (nicotinamide phosphoribosyltransferase)
- SEMA3A (semaphorin 3A)
- HSP90B1 (heat shock protein 90 beta family member 1)
- HMGA2 (high mobility group AT-hook 2)
- P4HA1 (prolyl 4-hydroxylase subunit alpha 1)
- RPL12 (ribosomal protein L12)
- GPRC5A (G protein-coupled receptor class C group 5 member A)
- TJP1 (tight junction protein 1)
- PRKCA (protein kinase C alpha)
- PABPC1 (poly(A) binding protein cytoplasmic 1)
- PRELID2 (PRELI domain containing 2)
- ERC2 (ELKS/RAB6-interacting/CAST family member 2)
- RAD51B (RAD51 paralog B)
- ELL2 (elongation factor for RNA polymerase II 2)
- ZMYND8 (zinc finger MYND-type containing 8)
- ANXA2 (annexin A2)
- CXCL8 (C-X-C motif chemokine ligand 8)
- AKAP13 (A-kinase anchoring protein 13)
- LAMC2 (laminin subunit gamma 2)
- YAP1 (Yes1 associated transcriptional regulator)
- RPL36 (ribosomal protein L36)
- RPL37A (ribosomal protein L37a)
- RPS19 (ribosomal protein S19)
- MAP4K4 (mitogen-activated protein kinase kinase kinase kinase 4)
- PDE8A (phosphodiesterase 8A)
- CLTC (clathrin heavy chain)
- RPL34 (ribosomal protein L34)
- CDK13 (cyclin dependent kinase 13)
- IMMP2L (inner mitochondrial membrane peptidase subunit 2)
- RSF1 (remodeling and spacing factor 1)
- PLCB1 (phospholipase C beta 1)
- RPL8 (ribosomal protein L8)
- EPS8 (EGFR pathway substrate 8, signaling adaptor)
- NKD1 (NKD inhibitor of Wnt signaling pathway 1)
- ARHGAP26 (Rho GTPase activating protein 26)
- S100A10 (S100 calcium binding protein A10)
- FAM13A (family with sequence similarity 13 member A)
- ZC3HAV1 (zinc finger CCCH-type containing, antiviral 1)
- MSI2 (musashi RNA binding protein 2)
- PDLIM5 (PDZ and LIM domain 5)
- UBC (ubiquitin C)
- COL5A1 (collagen type V alpha 1 chain)
- LMAN1 (lectin, mannose binding 1)
- GFPT1 (glutamine--fructose-6-phosphate transaminase 1)
- RTN4 (reticulon 4)
- FBXW7 (F-box and WD repeat domain containing 7)
- EIF4G3 (eukaryotic translation initiation factor 4 gamma 3)
- TPD52 (tumor protein D52)
- TM9SF3 (transmembrane 9 superfamily member 3)
- LRP1B (LDL receptor related protein 1B)
- CDH13 (cadherin 13)
- HNRNPC (heterogeneous nuclear ribonucleoprotein C)
- AREG (amphiregulin)
- FHIT (fragile histidine triad diadenosine triphosphatase)
- OGA (O-GlcNAcase)
- RPL30 (ribosomal protein L30)
- GNPDA1 (glucosamine-6-phosphate deaminase 1)
- LAMB3 (laminin subunit beta 3)
- APBB2 (amyloid beta precursor protein binding family B member 2)
- ERRFI1 (ERBB receptor feedback inhibitor 1)
- P4HB (prolyl 4-hydroxylase subunit beta)
- RPL31 (ribosomal protein L31)
- CHD9 (chromodomain helicase DNA binding protein 9)
- OLA1 (Obg like ATPase 1)
- KMT2C (lysine methyltransferase 2C)
- BIRC6 (baculoviral IAP repeat containing 6)
- SERPINE1 (serpin family E member 1)
- ATXN1 (ataxin 1)
- FLNB (filamin B)
- PTPN12 (protein tyrosine phosphatase non-receptor type 12)
- CANX (calnexin)
- RPL7 (ribosomal protein L7)
- HDLBP (high density lipoprotein binding protein)
- ASH1L (ASH1 like histone lysine methyltransferase)
- RPS4X (ribosomal protein S4 X-linked)
- YWHAZ (tyrosine 3-monooxygenase/tryptophan 5-monooxygenase activation protein zeta)
- ZFC3H1 (zinc finger C3H1-type containing)
- PDIA3 (protein disulfide isomerase family A member 3)
- SCD (stearoyl-CoA desaturase)
- POTEF (POTE ankyrin domain family member F)
- CALM2 (calmodulin 2)
- FNIP1 (folliculin interacting protein 1)
- MFF (mitochondrial fission factor)
- BHLHE40 (basic helix-loop-helix family member e40)
- LRRFIP1 (LRR binding FLII interacting protein 1)
- ARID2 (AT-rich interaction domain 2)
- CNOT2 (CCR4-NOT transcription complex subunit 2)
